Organism: Homo sapiens
Source: Harmonizome dataset LINCS L1000 CMAP CRISPR Knockout Consensus Signatures
Set type: gene perturbation
Association: gene-gene associations by differential expression of gene A following perturbation of gene B
Measurement: gene expression by L1000 assay

Increased expression (250):
DNAJA3, SFRP1, LTF, MGP, NIBAN1, SLC16A1, DEPP1, KRT15, CSGALNACT1, OLFM4, CYP1B1, NTRK2, MXI1, ZNF395, TNFSF10, TACSTD2, A2M, JCHAIN, CHPT1, EIF4B, SPARCL1, TSPYL5, STOM, GABRP, ADO,
PNMA8A, SAT1, PI3, GPRC5B, PRAME, CX3CL1, XPO7, H2AC6, LRIG1, SPRED2, TSC22D1, TUBB2A, FIS1, AK4, BHLHE41, PDZK1IP1, IGFBP5, SORL1, LYN, SLC7A1, FKBP11, SIRT3, ARNT2, DRC9, LTA4H,
SOBP, NRN1, ATP1A1, LAMP3, CHI3L2, ELOVL5, CDH3, IL2RG, ABLIM1, RNF167, ALDH1A2, FABP7, C1orf115, GALNT7, GIMAP4, MARCHF8, EIF5B, MMP7, DAXX, CARMIL1, TFPI, DDX42, CXCL5, HSPD1, FAM171A1,
KDM3A, EPCAM, TAOK3, PCDH9, GNAQ, CFB, KRT5, GOLM1, TPD52, SMARCA2, MAOB, TOP1, EIF3D, TGM2, IKBKE, KRT6B, CMPK1, ALDH5A1, MSL1, PSIP1, CHST11, CHIT1, RAD23B, PTCH1, RRAGD,
GREB1, GANAB, TAL1, AHCYL1, CFI, NUP85, PDE4B, SELL, CLDN8, FNDC3B, SEC14L1, CAST, BIRC3, RPS26, IL7R, PLA1A, IRS2, ACOX1, TBC1D31, SULT1C2, KRT14, VWF, AQP1, MTUS1, MYBL1,
CNTN1, ACP5, MARF1, ANXA1, BCL2A1, CANX, UBE2J1, ZBTB16, ABCC4, CADPS2, IL1RN, PDCD4, IMPDH2, SPRR1B, TBX3, SEC62, NR2F2, VTCN1, ADD3, MCCC1, CREB3L2, NCAM1, GZMA, ELF5, FOXN3,
GIMAP5, ALDH18A1, NAV2, COX15, LEF1, PALLD, STK39, PKP4, MAPK1IP1L, CNOT4, AMDHD2, STEAP1, TBC1D4, GATM, SF3A1, KCTD7, ARG2, LAMC2, RCAN1, RETREG3, EFCAB14, HSP90B1, ROPN1B, SLC5A6, TNC,
IPO13, CD3E, TARBP1, POU2AF1, LY75, KCNJ16, SND1, RFNG, MICAL2, PEBP1, SMARCA1, PICALM, BST2, MKRN1, UBAP2, TCEA1, MMP12, HSPH1, OGA, DDX24, KCNJ2, SLC4A4, UBE2H, RAP2A, AKAP1,
KDM5A, TMEM140, SLC6A14, DIRAS3, MT1G, ACP3, HSP90AB1, PGAP3, RANBP2, CXCL8, NFIB, MIA, IARS1, TREM1, LAMP2, CCL17, PRKCH, SLC22A5, NOLC1, TRIB2, EFNB2, KRT6A, PEG10, SVIL, ALDH1A3,
FXR1, HLA-DQA1, CDK14, PREPL, RPN2, FKBP4, ERAP1, SLC7A7, ARHGAP26, B4GALT4, GALNT3, GPM6B, GYPC, PLAAT4, SYNE2, DIPK1A, DYNC1I1, UTP14A, SERPINA3, GPD1L, ALDH6A1, RNF10, BTN3A2, NBR1, BTG2

Decreased expression (249):
MAP7, S100A4, HSPB1, GUSBP3, RTN2, CHAC1, S100P, NNMT, AKR1C2, TNNT1, ATP8B1, DPYSL2, HS2ST1, AURKB, SLC38A1, DEGS1, UCP2, AK1, PPP1R14B, HOXB6, RARRES2, PLA2G2A, ASS1, NPTX2, SCGB2A1,
ALDH3A2, TMSB15A, AGR2, ACTA1, ACTC1, AKR1C1, GPX3, PERP, TMEM14A, TAX1BP3, SLC75A1, TSPAN12, CD36, COL10A1, ECM1, NVL, MMP2, TPBG, CDKN2A, CGA, GAS1, SEPTIN10, HEBP2, POLR2D, FZD2,
SNX7, ACAA2, CALML5, NPIPB3, DSE, PHYH, AXL, HMGB3, KRT8, SERPINF1, CASP2, CDC42SE1, NREP, CNIH4, AKR1C3, MB, ACKR3, ZNF160, SOWAHC, VCAM1, CKM, HSPB8, PFDN4, INAVA, KRT19,
RHOBTB3, LYZ, TNNC1, CLU, TIMP3, PCLAF, KRT7, KLF6, HOXB2, CEACAM5, AMIGO2, SCAF4, PHLDA2, QPRT, CPB1, HMOX1, PCNA, DCN, VPS72, MGLL, PCSK1, RBM3, STK10, MS4A6A, RCAN2,
MYOT, EEF1A2, ZNF329, HAUS2, GPX4, TAGLN, IER5, PCP4, COMP, TXN, BLVRB, METRN, KLHL41, TMEM158, PRR11, TPPP3, AGT, F2R, F2RL1, SLCO4A1, NOTCH2NLA, PROCR, MFAP5, ZNF611, TGFB1,
PCGF3, DHRS2, ATP5ME, AKR1B1, ATP2A3, GAS2, SPON1, ACD, NINJ2, PDLIM5, NUTF2, BSG, LAMP5, CEMIP, FBN1, ANKRD10, SERPING1, TSPO, TPM4, C1QB, RGS16, DACH1, PAX6, INHBA, CD9,
ADRM1, TUFT1, IFITM3, IRX5, LRRC49, ZNF124, TPI1, RGS3, PDLIM3, PPP2R1B, S100A14, SQLE, FASTKD3, FBXW12, LRRC37A3, PXMP2, AMH, AHR, GPM6A, CSK, MYL1, FHL1, DDX39A, PPP1CA, FCER1A,
TNNI2, LRRC15, RAP2C, NDUFB4, REEP1, FST, ADH1B, AOPEP, TDO2, SCGN, NOTCH1, CYP2J2, SLC4A2, HIP1, SAMSN1, LXN, LACTB2, WASHC5, BHMT2, ZNF721, IFITM2, COPE, DKFZP586I1420, PTK6, INSM1,
RND3, STS, ENO3, PHACTR2, MFAP2, CREB1, VASP, ZNF91, CEL, THBS2, RALGPS2, PPA2, CA3, LGALS13, IRF7, PYCARD, RTL8A, MTRR, S100A11, NECTIN3, THY1, KCNE4, NDUFS7, TFPI2, HOXB7,
ZNF652, C4BPB, ZNF665, NSDHL, ATP5MG, SCD, MYL2, PUDP, RAB9A, HBD, GCLM, PID1, LEPR, H2AZ1, TNNC2, KIF1A, HNRNPL, ILK, MLLT11, BAD, PLCXD1, ID2, CACNA2D2, LY6E

Set: MLNR
motilin receptor. Motilin is a 22 amino acid peptide hormone expressed throughout the gastrointestinal (GI) tract. The protein encoded by this gene is a motilin receptor which is a member of the G-protein coupled receptor 1 family. This member is a multi-pass transmembrane protein, and is an important therapeutic target for the treatment of hypomotility disorders. [provided by RefSeq, Aug 2011] (NCBI Entrez Gene Database, 2862)
Link: https://ncbi.nlm.nih.gov/gene/2862
